Organism: Homo sapiens
Source: Enrichr library LINCS L1000 Chem Pert
Set type: genes differentially expressed after treatment with a drug or compound
Resource: https://clue.io/

Up-regulated or higher (91):
CLN3, LPCAT4, CHST5, HSPH1, MRM2, IFI44L, ASPN, CCDC144A, CD24, NISCH, CTTN, ZNF586, P2RY13, MOG, ATG4B, OSER1, GRM4, PLS1, NREP, MPC2, AMZ2, H2BC8, DMAC2, BBLN, MELK,
NPAS1, MSX1, ERLIN1, CNOT8, CORT, POLG2, CAPN10, ERGIC3, CLEC16A, CENPC, IPPK, POU4F2, PRKAG2, ADH5, GHITM, CCND1, BSPRY, DNTTIP2, CXCL5, PHGDH, RITA1, CALM1, ABR, INHBE, EVI5,
STIMATE, ATXN10, NPRL3, ATP11B, PLXNB2, RPA2, PKP3, ATN1, TRIB1, MEAK7, MAP2K2, EML3, NPM1, EIF4B, DICER1, CERS2, NRP2, GID8, TPM1, ARFRP1, CASP10, PSG3, FNBP1, DDB2, HSP90B1,
MAN2B1, CBLL1, SCYL3, SOS2, AAK1, IGF1R, CASKIN2, NPM3, ITGB3BP, IL22RA1, PPP1R7, UBE3B, PRDM2, PTMA, NAV2, COQ8A

Down-regulated or lower (70):
ADRA1A, AHNAK, AMDHD2, AOAH, ARID5B, ASIC2, ASXL2, ATP2A3, ATP2B2, ATP6V0A1, ATXN10, B3GALT2, BAHCC1, BBS4, BMP10, C1orf35, CACNG4, CARMIL1, CCL19, CHRNA5, CLINT1, CMPK1, CPN2, CPNE3, CRIM1,
CTRB2, CYP2A7, CYP51A1, DICER1, EBAG9, FOXG1, GLO1, HEBP1, HOXA11, IGF2R, IL16, ILK, INTS9, ITFG1, KCNJ5, KCTD12, LHFPL6, LOC220594, LONP2, MMP1, NALF2, NGRN, NT5DC2, NTRK2, PHKB,
PLXND1, POLR2B, PRPF18, PSMD10, RPN1, S100A4, SCP2, TES, ZNF839, ZNF84, ZNF93, ZNHIT1, ZNRF4, ZP2, ZPBP, ZRSR2, ZSCAN12, ZSCAN16, ZYX, ZZEF1

Gene set: CPC006 DV90 6H-geldanamycin-10.0
